Organism: Homo sapiens
Source: Enrichr library LINCS L1000 Chem Pert
Set type: genes differentially expressed after treatment with a drug or compound
Resource: https://clue.io/

Up-regulated or higher (118):
- ACTG1 (actin gamma 1)
- ACTL7A (actin like 7A)
- ACTN2 (actinin alpha 2)
- ADSS2 (adenylosuccinate synthase 2)
- ALPG (alkaline phosphatase, germ cell)
- AMOT (angiomotin)
- ASRGL1 (asparaginase and isoaspartyl peptidase 1)
- ATF7IP (activating transcription factor 7 interacting protein)
- ATXN7L1 (ataxin 7 like 1)
- BBLN (bublin coiled coil protein)
- BSPRY (B-box and SPRY domain containing)
- C1orf56 (chromosome 1 open reading frame 56)
- C2CD5 (C2 calcium dependent domain containing 5)
- C5 (complement C5)
- CASP6 (caspase 6)
- CASP8 (caspase 8)
- CCDC22 (CCC complex scaffolding subunit CCDC22)
- CCL25 (C-C motif chemokine ligand 25)
- CCNA2 (cyclin A2)
- CDHR1 (cadherin related family member 1)
- CDKN1B (cyclin dependent kinase inhibitor 1B)
- CENPC (centromere protein C)
- CHST5 (carbohydrate sulfotransferase 5)
- CNTN1 (contactin 1)
- CRTAP (cartilage associated protein)
- CXCL11 (C-X-C motif chemokine ligand 11)
- CYP2W1 (cytochrome P450 family 2 subfamily W member 1)
- DHRS2 (dehydrogenase/reductase 2)
- DICER1 (dicer 1, ribonuclease III)
- DNAH9 (dynein axonemal heavy chain 9)
- DSG2 (desmoglein 2)
- DVL1 (dishevelled segment polarity protein 1)
- EDA2R (ectodysplasin A2 receptor)
- EIF3J (eukaryotic translation initiation factor 3 subunit J)
- EML3 (EMAP like 3)
- ENSA (endosulfine alpha)
- EPAS1 (endothelial PAS domain protein 1)
- EPN2 (epsin 2)
- ERC2 (ELKS/RAB6-interacting/CAST family member 2)
- ERLIN1 (ER lipid raft associated 1)
- FRS3 (fibroblast growth factor receptor substrate 3)
- GDI2 (GDP dissociation inhibitor 2)
- GNB1L (G protein subunit beta 1 like)
- GPR31 (G protein-coupled receptor 31)
- HCG4B (HLA complex group 4B)
- HDC (histidine decarboxylase)
- HSP90B1 (heat shock protein 90 beta family member 1)
- HSPH1 (heat shock protein family H (Hsp110) member 1)
- IGFBP1 (insulin like growth factor binding protein 1)
- IGHM (immunoglobulin heavy constant mu)
- INHBE (inhibin subunit beta E)
- JUN (Jun proto-oncogene, AP-1 transcription factor subunit)
- MAIP1 (matrix AAA peptidase interacting protein 1)
- MAP3K7 (mitogen-activated protein kinase kinase kinase 7)
- MELK (maternal embryonic leucine zipper kinase)
- MNAT1 (MNAT1 component of CDK activating kinase)
- NPEPL1 (aminopeptidase like 1)
- NREP (neuronal regeneration related protein)
- OSER1 (oxidative stress responsive serine rich 1)
- PDE4DIP (phosphodiesterase 4D interacting protein)
- PHGDH (phosphoglycerate dehydrogenase)
- PKLR (pyruvate kinase L/R)
- PLSCR2 (phospholipid scramblase 2)
- PLSCR4 (phospholipid scramblase 4)
- PLVAP (plasmalemma vesicle associated protein)
- PLXDC1 (plexin domain containing 1)
- PLXNA1 (plexin A1)
- PLXNB1 (plexin B1)
- PODNL1 (podocan like 1)
- PODXL (podocalyxin like)
- POLD4 (DNA polymerase delta 4, accessory subunit)
- POLR2J (RNA polymerase II subunit J)
- POLR3F (RNA polymerase III subunit F)
- POP5 (POP5 ribonuclease P/MRP subunit)
- PPP1R14B (protein phosphatase 1 regulatory inhibitor subunit 14B)
- PRB1 (proline rich protein BstNI subfamily 1)
- PRX (periaxin)
- PTK2B (protein tyrosine kinase 2 beta)
- RAD54L2 (RAD54 like 2)
- RBM15B (RNA binding motif protein 15B)
- REEP4 (receptor accessory protein 4)
- RFPL2 (ret finger protein like 2)
- RFX1 (regulatory factor X1)
- RGS5 (regulator of G protein signaling 5)
- RIMS2 (regulating synaptic membrane exocytosis 2)
- RITA1 (RBPJ interacting and tubulin associated 1)
- RNASEH2A (ribonuclease H2 subunit A)
- RPA1 (replication protein A1)
- RPA2 (replication protein A2)
- RPL18 (ribosomal protein L18)
- RREB1 (ras responsive element binding protein 1)
- SERPINB13 (serpin family B member 13)
- SERPINB3 (serpin family B member 3)
- SIKE1 (suppressor of IKBKE 1)
- SLC22A1 (solute carrier family 22 member 1)
- SLC29A1 (solute carrier family 29 member 1 (Augustine blood group))
- SLC30A10 (solute carrier family 30 member 10)
- SLC35E2A (solute carrier family 35 member E2A (pseudogene))
- SLC38A6 (solute carrier family 38 member 6)
- SLC38A7 (solute carrier family 38 member 7)
- SLC3A2 (solute carrier family 3 member 2)
- SNAPC3 (small nuclear RNA activating complex polypeptide 3)
- SOD2 (superoxide dismutase 2)
- SOX11 (SRY-box transcription factor 11)
- SPINK2 (serine peptidase inhibitor Kazal type 2)
- SPN (sialophorin)
- SPPL2B (signal peptide peptidase like 2B)
- SQLE (squalene epoxidase)
- SRC (SRC proto-oncogene, non-receptor tyrosine kinase)
- SRGN (serglycin)
- SRPK3 (SRSF protein kinase 3)
- SSTR3 (somatostatin receptor 3)
- STAMBP (STAM binding protein)
- TPD52L2 (TPD52 like 2)
- UBE3B (ubiquitin protein ligase E3B)
- VCAM1 (vascular cell adhesion molecule 1)
- VCAN (versican)
- ZNF586 (zinc finger protein 586)

Down-regulated or lower (105):
- ID4 (inhibitor of DNA binding 4)
- DNAL4 (dynein axonemal light chain 4)
- ANKRA2 (ankyrin repeat family A member 2)
- KDM5B (lysine demethylase 5B)
- TEDAR (terminal epidermal differentiation associated RNA)
- ATN1 (atrophin 1)
- BEND5 (BEN domain containing 5)
- CD3E (CD3 epsilon subunit of T-cell receptor complex)
- TMEM109 (transmembrane protein 109)
- GNL3L (G protein nucleolar 3 like)
- DCAF6 (DDB1 and CUL4 associated factor 6)
- APMAP (adipocyte plasma membrane associated protein)
- BTBD7 (BTB domain containing 7)
- CARMIL1 (capping protein regulator and myosin 1 linker 1)
- DNAH6 (dynein axonemal heavy chain 6)
- DTNA (dystrobrevin alpha)
- PLEKHH3 (pleckstrin homology, MyTH4 and FERM domain containing H3)
- FAIM (Fas apoptotic inhibitory molecule)
- APBB2 (amyloid beta precursor protein binding family B member 2)
- IREB2 (iron responsive element binding protein 2)
- ENPP1 (ectonucleotide pyrophosphatase/phosphodiesterase 1)
- BNC2 (basonuclin zinc finger protein 2)
- ST6GAL1 (ST6 beta-galactoside alpha-2,6-sialyltransferase 1)
- AASS (aminoadipate-semialdehyde synthase)
- CLDN18 (claudin 18)
- ISL1 (ISL LIM homeobox 1)
- ART3 (ADP-ribosyltransferase 3 (inactive))
- HOMER2 (homer scaffold protein 2)
- MCTP1 (multiple C2 and transmembrane domain containing 1)
- HLA-DRA (major histocompatibility complex, class II, DR alpha)
- KDELR2 (KDEL endoplasmic reticulum protein retention receptor 2)
- EIF5A (eukaryotic translation initiation factor 5A)
- FAM149B1 (family with sequence similarity 149 member B1)
- HNRNPAB (heterogeneous nuclear ribonucleoprotein A/B)
- TLE6 (TLE family member 6, subcortical maternal complex member)
- KAT8 (lysine acetyltransferase 8)
- RAB3GAP2 (RAB3 GTPase activating non-catalytic protein subunit 2)
- ADAMTS7 (ADAM metallopeptidase with thrombospondin type 1 motif 7)
- CDS2 (CDP-diacylglycerol synthase 2)
- CAP2 (cyclase associated actin cytoskeleton regulatory protein 2)
- CDKN2A (cyclin dependent kinase inhibitor 2A)
- HTR5A (5-hydroxytryptamine receptor 5A)
- ITGB4 (integrin subunit beta 4)
- AQP1 (aquaporin 1 (Colton blood group))
- KAT7 (lysine acetyltransferase 7)
- AGTR2 (angiotensin II receptor type 2)
- BPHL (biphenyl hydrolase like)
- CDC14B (cell division cycle 14B)
- APOA1 (apolipoprotein A1)
- SUB1 (SUB1 regulator of transcription)
- MTCL1 (microtubule crosslinking factor 1)
- ZNF10 (zinc finger protein 10)
- HUS1 (HUS1 checkpoint clamp component)
- EXOG (exo/endonuclease G)
- EPS8L2 (EPS8 signaling adaptor L2)
- LDAH (lipid droplet associated hydrolase)
- PSMD9 (proteasome 26S subunit, non-ATPase 9)
- TMEM230 (transmembrane protein 230)
- OGFRL1 (opioid growth factor receptor like 1)
- LINC01565 (long independently transcribed non-coding RNA 1565)
- ABCF2 (ATP binding cassette subfamily F member 2)
- BAZ2A (bromodomain adjacent to zinc finger domain 2A)
- ZNF148 (zinc finger protein 148)
- ABHD17B (abhydrolase domain containing 17B, depalmitoylase)
- SH3BP5 (SH3 domain binding protein 5)
- YRDC (yrdC N6-threonylcarbamoyltransferase domain containing)
- SPAG7 (sperm associated antigen 7)
- BCLAF1 (BCL2 associated transcription factor 1)
- OR10J1 (olfactory receptor family 10 subfamily J member 1)
- DPT (dermatopontin)
- PIGF (phosphatidylinositol glycan anchor biosynthesis class F)
- CDC40 (cell division cycle 40)
- EIF4E2 (eukaryotic translation initiation factor 4E family member 2)
- BDH2 (3-hydroxybutyrate dehydrogenase 2)
- DRAM1 (DNA damage regulated autophagy modulator 1)
- ELOVL5 (ELOVL fatty acid elongase 5)
- GMDS (GDP-mannose 4,6-dehydratase)
- H2BC8 (H2B clustered histone 8)
- KHDRBS3 (KH RNA binding domain containing, signal transduction associated 3)
- ARID5B (AT-rich interaction domain 5B)
- CCDC81 (coiled-coil domain containing 81)
- HBS1L (HBS1 like translational GTPase)
- ARL4D (ARF like GTPase 4D)
- ADCY9 (adenylate cyclase 9)
- CREBL2 (cAMP responsive element binding protein like 2)
- HUNK (hormonally up-regulated Neu-associated kinase)
- AGTR1 (angiotensin II receptor type 1)
- BRF2 (BRF2 general transcription factor IIIB subunit)
- ATP2B3 (ATPase plasma membrane Ca2+ transporting 3)
- ID3 (inhibitor of DNA binding 3)
- ATP2C1 (ATPase secretory pathway Ca2+ transporting 1)
- GYS1 (glycogen synthase 1)
- MYO10 (myosin X)
- NPFF (neuropeptide FF-amide peptide precursor)
- IDH3A (isocitrate dehydrogenase (NAD(+)) 3 catalytic subunit alpha)
- PRY (PTPN13 like Y-linked)
- C11orf71 (chromosome 11 open reading frame 71)
- XBP1 (X-box binding protein 1)
- CALU (calumenin)
- BNIP3 (BCL2 interacting protein 3)
- AKR1B1 (aldo-keto reductase family 1 member B)
- NRIP3 (nuclear receptor interacting protein 3)
- PRPF18 (pre-mRNA processing factor 18)
- CA5BP1 (carbonic anhydrase 5B pseudogene 1)
- ADCY2 (adenylate cyclase 2)

Gene set: CPC003 HA1E 6H-geldanamycin-10.0
